CHRNA9 KO mouse GSE18567 sample 2363
Mus musculus, Enrichr library Gene Perturbations from GEO

Study: GSE18567
Set type: genes differentially expressed after knockdown, knockout, mutation or overexpression of the named gene
Resource: http://www.ncbi.nlm.nih.gov/geo/

Up-regulated or higher (289):
1700001J04Rik, 1700031C06Rik, 2010315B03Rik, 2310050P20Rik, 2600014E21Rik, 2610028D06Rik, 2610301H18Rik, 2610507I01Rik, 4921517D16Rik, 4921521C08Rik, 4930425O10Rik, 4930443G03Rik, 4930444K16Rik, 4930473H19Rik, 4930515G01Rik, 4930527F18Rik, 4930572G02Rik, 4930595D18Rik, 4932416J16Rik, 4933411B09Rik, 4933434C23Rik, 5330431K02Rik, 5330439B14Rik, 5430404G13Rik, 5530402H23Rik,
8430428J23Rik, 9030405F24Rik, 9130009I01Rik, 9130410C08Rik, 9430030N17Rik, 9630017O17, A430103D13Rik, A630035D09Rik, A930001A20Rik, A930011G23Rik, AA386476, AA545190, Abhd14a, Adam5, Adamts4, Adgb, Agr3, AI606473, AI662501, Alas1, Aldh1l1, Ambp, Ankrd49, Arf5, Arhgap31,
Atg3, Atp7a, AU019157, AU019754, AU021001, AU022554, AU022746, B130055M24Rik, B230117O15Rik, BC016548, BC026600, BC031361, BC038331, BC065403, Bpifa1, C030013C21Rik, C1qtnf2, C730036E19Rik, C78948, C80360, Calm4, Calml3, Cbln1, Cd1d2, Cd99,
Cfap90, Chic1, Cidea, Cldnd2, Clhc1, Cnfn, Col6a5, Colec10, Commd6, Cpa4, Crct1, Ctdspl, Ctla4, Cuedc1, Cyp2b9, Cyp2f2, Cyp2g1, D030002E05Rik, D030028M11Rik, D030041H20RIK, D11Ertd49e, D11Ertd4e, D11Ertd518e, D12Ertd123e, D230040J21Rik,
D730035F11Rik, D9Ertd12e, D9Ertd292e, D9Ertd306e, D9Ertd496e, Dclre1c, Dcpp1, Dcpp2, Dffb, Dlx2, Dmkn, Dmxl1, Dnai4, Dpp10, Dsc1, Dubr, Dynll1, E130002L11Rik, E130112N10Rik, E130114P18Rik, Eif2s1, Eldr, Epgn, Exosc6, Far2,
Flg, Garin3, Gas5, Gm10997, Gm11651, Gm14326, Gm14434, Gm15728, Gm17750, Gm2a, Gm3579, Gm36723, Gm4022, Gm5112, Gm6812, GM7111, Gm7536, Gm7544, Gm94, Gpatch11, Gpr33, Grm3, H2-T24, H2ac25, Hcar1,
Heatr1, Il13, Insl5, Insm1, Iqck, Itpkb, Ivl, Kbtbd8, Kcna5, Kctd16, Kera, Klhl33, Klhl41, Klk10, Klk5, Klk7, Krt1, Krt14, Krt15, Krt17, Krt25, Krt27, Krt35, Krt5, Krt73,
Krt79, Krtap4-13, Krtdap, Lgals7, Lhx1os, LOC100504128, LOC100504952, Ly6i, Lypd5, Lztfl1, Mab21l1, Macc1, Marchf8, Mlh1, Mllt1, Mpp3, Mpzl2, Mst1r, Mustn1, Myh8, Nat8f5, Neurod1, Nipsnap3a, Npy2r, Nudt21,
Oasl2, Obox5, Olig1, Olig2, Or10a4, Or13c7c, Or5g26, Parp3, Pawr, Pcdh20, Pcdh8, Pgap1, Phc3, Pi4kb, Pianp, Pigg, Pik3r4, Plcxd2, Plek2, Pnma8a, Pnpla5, Ppp1r3g, Prdm16os, Prdm8, Prr23a3,
Prr9, Prss50, Psg-ps1, Ptprjos1, Pygo1, Rad1, Rbx1-ps, Rgs5, Rhox4e, Rnase10, Rnf149, Rpl31, Rpl39-ps1, S100a14, Samd11, Sbspon, Scd2, Scel, Scn4a, Sdr16c5, Sdr16c6, Sec16b, Serhl, Serp2, Sfn,
Sh3d19, Shank1, Shisa4, Slc18a2, Slfn5, Slitrk3, Smco3, Snhg3, Srd5a2, Ssu72, St6gal2, Stat2, Stk25, Sult2b1, Tasor, Tchh, Tdrd5, Tia1, Tlr1, Tmem35b, Trim29, Tsacc, Tssk1, Ttll1, Ugt2b38,
Ulbp1, Vmn1r172, Wdr82, Wfdc3, Xist, Zfp133-ps, Zfp146, Zfp39, Zfp9, Zfp932, Zfp983, Zfy2, Zmat1, Zscan29

Down-regulated or lower (311):
0610038B21Rik, 1110028F18Rik, 130004C03, 1500002K03Rik, 1600022D10Rik, 1600029I14Rik, 1700008O03Rik, 1700025H01Rik, 1700028E10Rik, 1700028N14Rik, 1700084J12Rik, 1700092E16Rik, 2010001K21Rik, 2010003K11Rik, 2210409E12Rik, 2310047N11Rik, 2310067E19Rik, 2410021H03Rik, 2610007B07Rik, 2810040C05Rik, 2900017F05Rik, 3110005L21Rik, 3830408D07Rik, 4633401B06Rik, 4921517D22Rik,
4930413F20Rik, 4930444M15Rik, 4930509H03Rik, 4930517N10Rik, 4930524C18Rik, 4930534H18Rik, 4930562F07Rik, 4933405L10Rik, 4933425B07Rik, 4933427E11Rik, 4933437F24Rik, 5430420F09Rik, 5830407P18Rik, 6720422M22Rik, 6720454L07Rik, 8030497I03Rik, 8030498B09Rik, 8430437L04Rik, 9130022E09, 9430011C21Rik, 9430047G12Rik, 9430064I24Rik, 9430082L08Rik, 9530067L11Rik, 9630009C16,
A130040M12Rik, A130078K24Rik, A330106F07Rik, A430010J10Rik, A430081F14RIK, A530083I20Rik, A630023A22Rik, Acnat2, Actrt2, Adam3, Ago2, AI428898, AI480624, AI605517, AI835735, Amigo2, Anxa4, Anxa8, Apol11b, Astx5, Atf7ip, AU015723, B230303O12Rik, B3galt6, B430316J06Rik,
B930025B16Rik, BB045044, BB211804, BC017643, Bpifb1, C130070B15Rik, C430003N24Rik, C530020B09Rik, C76533, C76614, C76876, C76938, C77494, C77949, C78505, C78568, C79870, C80258, Calhm6, Camp, Catsper1, Ccdc172, Ccl6, Ccl9, Ccnd2,
Cd177, Cd209g, Cd74, Cdc20b, Ces1h, Chi3l1, Chil3, Cimip2a, Cirbp, Cngb3, Cnmd, Cntn6, Col10a1, Comp, Creb3l4, Cryba4, Csl, Csmd2os, Ctse, Ctsg, Ctxn2, Cxcr2, Cxcr4, Cyp3a13, D17Ertd165e,
D17Ertd191e, D330040H18Rik, D430013B06RIK, D5Ertd505e, D630038D15Rik, D7Ertd758e, Ddx3y, Dhdh, Dnah8, Dnajb14, Dpep3, Dus4l, Dzip1, E130304I02Rik, E330024J20Rik, Ear12, Edn2, Eif2s3y, Elane, Emid1, Epx, Ercc6, Etnppl, Etos1, Fga,
Fndc3a, Gan, Gata3, Gimap3, Gm10266, Gm1140, Gm11767, Gm12108, Gm12758, Gm128, Gm13187, Gm15663, GM19888, Gm2629, Gm3716, Gm4432, Gm6756, Gm7056, Gm7367, Gm9947, Gpr65, Gpr88, Grem1, Guca1a, Gvin1,
Gzma, Gzmc, H2-Ab1, H2-Q7, H2-Q8, H3c11, Hadh, Hapln1, Haspin, Hba-a1, Hck, Hephl1, Hhipl1, Htra4, Ifi202b, Ifit1bl1, Ifitm6, Igbp1b, Klk6, Klk9, Klra2, Klrd1, Krt86, Krtap15-1, Krtap19-5,
Krtap28-13, Krtap4-16, Lce1d, Lcn12, Nrl, Lcn2, Lcn5, LOC100504614, LOC102633825, LOC102635985, Lrrn4, Lrp6, Lrrc23, Lrrc69, Lsm11, Ltb4r2, Lypd8l, Lyz2, Mafb, Marchf3, Marco, Matn1, Matn3, Mex3c, Mgmt, Midn,
Mospd4, Mpo, Mroh4, Ms4a3, Ngp, Nkg7, Nlrp4c, Nr1h4, Nrk, Nudt16l2, Olfm4, Or2t45, Otop3, Pcdhb1, Pdcd1, Pepf, Pglyrp2, Pgm1, Phactr1, Phox2a, Pilra, Plaat5, Plin4, Pm20d1, Pot1b,
Pou5f1, Prg2, Prmt8, Prps1l1, Prss35, Prss54, Prtn3, Psmd6, Ptger2, Ptgir, Ptgs2, Ptprg, Ptprv, Pzp2, Riiad1, S100a9, Samd12, Scnn1a, Sell, Serpina3i, Slc5a7, Snorc, Sntb2, Sobp, Spmip9,
Spo11, Sstr1, Stfa2l1, Svop, Tarbp2, Tbx21, Tcra, Tdrg1, Tex19.1, Tex38, Thg1l, Timmdc1, Tlr13, Tmem154, Tmie, Tnfsf9, Tprg1, Trem3, Trim30d, Trpc5, Tspo2, Ttr, Txk, Uroc1, Uty,
Vax2, Vil1, Wrap53, Xcl1, Xkr6, Zer1, Zfp458, Zfp52, Zfp994, Zic2
